# LAP3

Organism: Homo sapiens
Source: Enrichr library LINCS L1000 CRISPR KO Consensus Sigs
Set type: genes differentially expressed after knockdown, knockout, mutation or overexpression of the named gene
Resource: https://maayanlab.cloud/sigcom-lincs/#/Download

Up-regulated or higher (244):
ABLIM1, ADA2, ADD3, ADGRL2, AGTR1, AKR1B1, AKR1C3, ALDH1A1, ALDH1A2, ALOX5, ANO10, ANPEP, ANXA2, AQP3, ARHGAP32, ARMCX1, ASNS, ASRGL1, AZU1, BAMBI, BAX, BHLHE41, BICC1, BPI, CACNA1D,
CADPS2, CALR, CAMP, CASP10, CAST, CBFB, CCK, CCL20, CCNB2, CCNF, CDH2, CDKN2C, CETN2, CIAPIN1, CIB1, CLDN10, CLEC11A, CNN3, COL15A1, COL1A2, COL5A1, COL5A2, COL6A2, COQ9, CPA3,
CRISP3, CRYM, CSGALNACT1, CSTA, CXCL1, CXCL5, CXCL6, CXCL8, DCHS1, DCXR, DEFA4, DEPTOR, DGKZ, DHRS2, DLK1, DNMT3A, DPP4, DUOX2, EDN3, EEF1A2, ELANE, EMP3, EMX2, EVI2A, FABP6,
FABP7, FADS1, FAM111A, FAM171A1, FAR2, FASN, FBN2, FDXR, FGF13, FGFR3, FKBP4, GALC, GAS1, GATA2, GATM, GCNT3, GJA1, GMPR, GNAQ, GOLM1, GOLT1B, GPD1L, GPNMB, GPRASP1, GPX1,
GRB7, GREB1, GULP1, GYG1, HLF, HTRA1, IDH2, INPP5F, KLK10, KLK8, LACTB2, LCN2, LGALS1, LOXL2, LRRC17, LTF, LXN, LYZ, MAL, MBOAT7, MDFIC, MDK, MEIS2, MGAM, MOCOS,
MORC4, MS4A3, MSMB, MYBPC1, NEBL, NETO2, NME4, NMU, NNMT, NPTX2, NPY, NQO1, NR2F1, NREP, NTS, NUP85, OGN, OLFM4, OPHN1, P2RY14, P3H2, PARM1, PCSK5, PDE4B, PDGFA,
PDLIM4, PDZD8, PDZK1IP1, PDZRN3, PEX11A, PGAP3, PI3, PIN1, PIP5K1B, PLAT, PLEKHA5, PLP1, PLSCR4, PNMA2, POLE2, PON2, PPP1R3C, PRAME, PRKCA, PRUNE2, PSAT1, PSD3, PTP4A1, PTPRG, PTX3,
PXDN, RBP1, REG1A, REG1B, REG3A, RFNG, RGS10, RGS4, RNF144A, RPS4Y1, RPS6KA2, S100A12, S100A7, SCD, SERPINE2, SFRP1, SGK1, SIRPA, SLC16A5, SLC1A1, SLC27A3, SLC44A4, SLC47A1, SLC4A4, SLC6A8,
SMPX, SNCA, SPARC, SPOCK1, SRGN, SSPN, STAR, STEAP1, STOM, STXBP6, SVIL, TCEA1, TCEAL2, TCIM, TCN1, TEAD4, TLE4, TMC5, TMEM135, TMEM147, TMEM38B, TMEM47, TMSB15A, TMX4, TNFAIP6,
TP53I3, TPK1, TPM2, TPSAB1, TPSB2, TRH, TSPAN1, TSPAN8, TUBA1A, UGT2A3, UPP1, VCAN, WFDC1, WLS, WNT5A, WWC1, WWTR1, ZDHHC6, ZNF32

Down-regulated or lower (248):
ABAT, ABHD6, ACKR1, ACKR3, ACOT13, ADD1, ADGRF5, ADH1B, AHR, AIM2, AKAP8L, AKR1C1, AKR1C2, ALDH8A1, AMOTL2, ANO1, ARAP2, AREG, ATF3, ATP7A, ATP8A1, ATP9A, BRD2, BRD4, BTG1,
C1QA, C1QB, CA12, CBS, CCDC86, CCL19, CCL21, CCL8, CCN5, CCR7, CD14, CD163, CD81, CD8A, CD93, CDO1, CDV3, CDYL, CES1, CFH, CGA, CHD4, CHI3L2, CLDN4, CLEC3B,
CLIC2, CLIC3, CLU, COMP, CPS1, CRK, CTNND1, CTR9, CXCL10, CXCL11, CXCL13, CXCL14, CXCL9, CYP4A11, DEGS1, DENND2D, DEPP1, DHRS1, DHX15, DIO1, DNAJA1, DNASE1L3, DSE, DSP, DUSP5,
DYNLL1, EBI3, EFHD1, EFNA1, EIF5B, ESF1, ETS1, F12, F2R, FABP4, FGA, FOXG1, FRYL, FTH1, G0S2, GADD45A, GADD45B, GAPDH, GBP1, GEM, GLUL, GNAS, GPX3, GRB14, GSE1,
HACD3, HIP1, HMGN3, HP, HPR, HSPA1A, IDO1, IER5, IFI27, IFI30, IFI44L, IFI6, IFIH1, IFIT1, IFIT3, IFITM1, IGF2BP3, IL2RB, IL7R, INSIG2, INSM1, IRF7, IRS1, ISG15, ITIH1,
KIF3B, KIF5B, KLF6, KLK5, KLRK1, KYNU, LAMB3, LAMP3, LAP3, LDHA, LGALS3BP, LIPG, LPL, LY6E, MAFB, MAN2A1, MELK, MMP9, MNAT1, MS4A1, MX1, NCOA6, NFKBIA, NOTCH1, NRN1,
NSD2, NVL, OAS1, OAS2, OASL, OXTR, PHACTR2, PIEZO2, PLAAT3, PLAGL2, PLCG2, PLG, PLIN1, PLPPR1, PMAIP1, POLG2, POMP, POU2AF1, PPA1, PPIG, PRDX1, PTPN2, PUM1, PXDC1, RAP2A,
RASGRP3, RBM47, RBP4, RBPJ, REEP1, RETREG2, RFTN1, RGS16, RNF34, RNF4, RNMT, SAMD9, SAT1, SCAF11, SCGB2A2, SCNN1B, SELENOP, SENP6, SERINC1, SERPING1, SERTAD2, SFTPA2, SFTPB, SFTPC, SIK1,
SIRT3, SIX1, SLBP, SLC1A3, SLC22A1, SLC39A8, SLIT2, SNX11, SOCS2, SOHLH2, SOWAHC, SOX9, SPP2, SQLE, SRD5A1, SSBP2, SSX1, STAB1, STX6, SUSD6, SYNGR3, TALDO1, TAP1, TBC1D8, TDO2,
THOC2, TIMM13, TIMP3, TM9SF3, TMEM176B, TNFAIP3, TNFRSF21, TOX3, TPD52, TXLNA, TXNIP, USP18, USP47, VAMP8, VDR, VSIG4, VWF, ZBED2, ZBTB38, ZFP36, ZKSCAN1, ZNF281, ZNHIT1
